Resveratrol
Homo sapiens, Enrichr library LINCS L1000 Chem Pert Consensus Sigs

Set type: genes differentially expressed after treatment with a drug or compound
Resource: https://maayanlab.cloud/sigcom-lincs/#/Download

Up-regulated or higher (248):
GTPBP8, TRIAP1, BHLHE41, CYP2J2, ACAT2, NDUFB2, POLE2, MRPL15, THBS1, SMARCD3, SPARCL1, SMC2, LYRM1, NR2F1, MRTO4, PLK2, NDUFAB1, CXCL14, PTGIS, TUBB6, MXRA5, PDZD2, ISG15, NDUFA8, MCM6,
RFC3, TLR4, MSH2, CXCL9, TXNDC9, FXN, PTPRN2, HLA-DPB1, PTS, KRT8, BMP4, CCNE2, ATP1A2, TRIP13, RGS5, NAAA, REEP1, PPFIBP2, PCSK6, CANT1, EPCAM, BST2, PCLAF, MUC16, GINS1,
LAMP5, MATN2, TFDP1, IFI27, PDIA4, GATM, ADGRF5, LSM6, RAB5IF, SAMHD1, CYCS, RARRES2, DEGS1, KRT18, ITGB1BP1, DDB2, FAM216A, TMEM176A, TNFSF10, BDNF, ANOS1, SRI, A2M, MSLN, TIMM8B,
TIMP1, ARHGDIB, SMC1A, VWF, LHFPL6, DCTPP1, NANS, TEFM, TARP, VASH1, SHCBP1, IFI44, DACT1, POLR3K, TMED7, SUB1, MCM3, LYPLA1, DHFR, UBE2N, PPP1R3C, MCM2, IGF1, CA2, SLC12A8,
TMEM97, PRDX3, PLXNA2, SMYD2, CD93, MCM4, COPS4, GCH1, SPATS2L, GINS4, FTSJ1, GOT2, FXYD6, ADA2, LMO2, SESN1, PSMA1, ENC1, PRDX4, CDC25A, SPRY1, PRKAR2B, LAP3, MGAT2, POSTN,
CDC6, MRPL16, COQ2, NNMT, RMI1, DMD, FEN1, UCP2, MCM5, IMPA1, NEFH, MS4A6A, FILIP1L, ACTA2, DSCC1, AIMP2, LIG1, KCTD12, MTHFD1, PLGRKT, MRPL13, PCNA, NUAK1, RBM3, OIP5,
DCK, TMPO, STMN2, L1CAM, CDC45, HLA-DPA1, AASDHPPT, BRCA1, SMCO4, IFIT3, GINS2, PLAC8, STARD7, CYTIP, RPL26L1, TNS3, RPS27L, CCND2, GGCT, HSPA8, SPARC, CILP, ISL1, OXCT1, PRPF4,
PODXL, RPA3, RBPMS, SST, MYCBP, C7, SKP2, NFE2L3, FANCI, TMEM14A, UNG, ITGB2, CD200, DTL, PNO1, TMEM33, CDH2, PSMB10, RAD51, HAT1, RAD51AP1, NAE1, ENOPH1, S100A4, LGALS3BP,
HOXB6, PDLIM3, TMEM176B, CLU, CNN1, RTN1, TEX30, IFIT1, POLE3, CFH, DUT, C3, RRM2, FBP1, HAMP, TYMS, DFFB, PHTF2, MRPS12, IFI44L, ANXA4, HELLS, TMEM255A, PLEKHF2, PSMA3,
LSM5, COL3A1, NCAPD3, STK10, RNASET2, TRIM14, RBP1, POGLUT2, EIF5A, MYBL2, ZWINT, FZD1, SLC25A15, ASPN, VDAC3, TRIM22, SUPV3L1, MRPS2, TIGAR, AGPAT5, PLAT, ACTB, IFRD2

Down-regulated or lower (239):
LPP, PRKCSH, ATP1B3, MAP7, CEBPB, PSAP, ADM, CHPT1, JMJD6, OGA, KLF9, SPTAN1, SERPINB2, VEGFA, RNF167, SPP1, CST1, STK26, BCL3, CHI3L2, GPNMB, MCOLN1, CLCA2, ATF4, SERPINA3,
AKAP8L, SATB2, DUSP4, DMPK, SLC1A1, AMMECR1, MME, CEACAM8, TPM4, TLN1, INSIG1, TGFBR3, PDZK1IP1, BAZ2B, PERP, PTPRK, ZFP36L2, HMOX1, AQP3, FOXO4, GPSM2, GOLGB1, CD1E, TPD52L1, TFPI2,
KYNU, PRG2, ZMYM2, RND3, BMP2, CLC, WBP2, KRT15, CDK19, MED13L, UBR5, IPO13, VPS13B, CCNF, NPC1, ULK1, AKR1C2, BSG, ERBB4, USP25, BASP1, ALCAM, CALB1, UBXN7, SCGB1D2,
MYO1D, SLC19A2, NAMPT, CD79A, PLTP, GEM, CCNL1, ARID4B, TKT, PSME4, HECA, BCR, SUN2, RHOH, ZNF750, GRB7, NR3C1, SFRP1, IKZF1, FCGR3B, CREB3L2, CXCL8, RHOBTB3, PCDH9, NOP53,
QPCT, CAPN3, TRPS1, CD44, SCGB2A2, ABI1, RSRP1, XYLT1, FOXO3, CDC20, ENO2, LEF1, HIVEP2, PSPC1, CYP1B1, IFT57, CORO1C, SCGB1A1, TIPARP, SMAD3, ZNF586, AKR1C3, OGT, REV3L, HAS2,
LTF, YPEL5, WASF2, ZC3H12A, FAM117A, ADAMTS1, WLS, CHD1, WIPI1, TNC, APOD, AKR1C1, ENAH, ATP1A1, TULP4, COCH, NOTCH2NLA, MAGEA6, MMP3, IER3, LDHB, FXR1, GLUL, BTG1, PRAME,
PRKCB, CDC25B, SH3BP5, NEBL, REPS2, CHRDL1, PRUNE2, NDRG1, RAPGEF2, IRS2, SSBP3, NFIL3, KDM5A, BPHL, TBX3, BNIP3L, LUC7L3, KLHL24, RNMT, CXCL3, EFNA1, PNISR, MYB, EPHX1, CXCL5,
CD19, CXCL1, MMP12, S100A12, PENK, TPSAB1, CCN5, PBXIP1, SLC25A36, MS4A3, KLK11, PIK3CA, STC2, CDKN1B, RUBCNL, SIK1, PAX5, TFF1, S100A14, SQSTM1, FAM50A, CSGALNACT1, PPFIA1, ALDH3A2, CIAO3,
CALCOCO1, CA12, CHI3L1, IL1B, TGIF1, ANKRD10, KLHL21, SELENOP, LCN2, YBX3, MVP, TENT5A, CRISP3, NBPF10, PLCB1, KRT14, CBLB, CPA3, RLF, S100A9, TPSB2, LMO4, COLEC12, S100A8, ZFP36,
WAC, MAGEA3, VAT1, CD55, PPP3CA, NRN1, PTGS2, PF4, SPRR1B, PKIG, MAPKAPK2, SDCBP, MAGEA12, SPAG9
